MCF7 PRACINOSTAT 100NM 24H
Homo sapiens, Enrichr library Sciplex Drug Perturbation Signatures 2025

Set type: genes differentially expressed after treatment with a drug or compound
Resource: https://jaspar.elixir.no/

Up-regulated or higher (499):
AAK1 ABAT ABCA12 ABCB9 ABCC5 ABCG1 ABLIM1 ACACA ACP6 ACSF2 ACTG1 ACTN1 ACTN4 ADAM15 ADGRG6 ADGRV1 AFF1 AGPAT3 AKR1A1 ANKRD27 ANO6 ANP32A ANXA1 ANXA2 AOPEP
AP1B1 AQP3 AREG ARF4 ARHGAP12 ARID5B ARL6IP5 ARL8B ARMH1 ARRB1 ASAP3 ATP5MC3 ATP6V1A ATP8A2 ATXN1 AUTS2 B4GALT1 BABAM2 BACE2 BASP1 BATF BBS9 BBX BCAS1 BCAS3
BICD1 BMERB1 BOLA1 BRWD3 BST2 CA12 CAB39 CACNA1D CALCR CALU CAMK1D CAMK2D CAPNS1 CARMIL1 CASTOR2 CATSPERG CCDC57 CCDC83 CCN5 CCNYL1 CD109 CD24 CDK8 CDPF1 CDV3
CDYL CDYL2 CEMIP2 CEP170 CERCAM CGN CHML CHST11 CLDN3 CLDN4 CLDN7 CLEC3A CLTB CLU CMBL COBLL1 COL4A5 COL4A6 COL5A1 CORO1B COX6A1 CPNE4 CPT1A CRK CRKL
CRYBG1 CSRP1 CTIF CTNND2 CTSD CTTNBP2NL CUEDC1 CYTH1 DAAM1 DAND5 DBI DBNDD1 DCTN2 DFFA DHCR24 DHRS2 DHX57 DIAPH2 DLGAP3 DLGAP4 DNAH14 DNM1 DNMBP DSCAM DSG2
DST DTNA DYNC1H1 EEF1A2 EEFSEC EEIG1 EFNA5 EGLN3 EGR1 EGR3 ELF3 EPB41L1 EPB41L5 EPS15 ERBB4 ERC2 ERMP1 ERRFI1 ESCO1 EXT1 FBXL2 FER FHIT FLNA FLVCR2
FN1 FOSB FOXN3 FOXP1 FRA10AC1 FUBP3 FUT8 FXYD3 FXYD4 FZR1 GAB2 GALM GALNT18 GALNT6 GATAD2A GDPD1 GIPC1 GLRA3 GLUL GNGT1 GPC6 GPRC5A GRAMD1A GREB1 GRHL2
GSE1 GTF2IRD1 H2BC5 H2BC8 H3-3B HADHA HDAC8 HELZ HIP1 HIVEP3 HLA-A HMCN1 HSH2D HSP90B1 HSPA4 HSPB8 HSPG2 IER3 IFT172 IFT43 IFT88 IGF1R IGFBP4 IGFBP5 IKZF2
ILF2 INHBA INSR INVS ISG15 ISG20L2 ITGA2 ITGAV ITGB1 ITPKC JAZF1 JPT1 KANSL1 KCNK6 KCNMA1 KDM1A KDM4B KDM5B KIAA0513 KIAA1217 KIF3A KIF3B KIF5C KMT2C KMT2E
KRT10 KRT15 KRT18 KRT19 KRT8 KRT80 KSR1 KYNU L1CAM LGALS3 LIMA1 LMNA LNX1 LOC102724023 LPP LYPD6B MACC1 MACROH2A1 MAL2 MAML2 MAP1B MAP1LC3B MAP3K10 MAPK10 MAPRE3
MARCHF9 MAST4 MB21D2 MBD5 MBNL2 MCL1 MDK MED13L MGLL MLLT3 MNAT1 MPG MPP2 MRC2 MRPS11 MSI2 MT2A MTSS1 MTUS1 MUC16 MUSK MYH14 MYH9 MYL12A MYL6
MYO16 MYO1B MYOF N4BP2L2 NAALADL2 NAV1 NBPF19 NCAM2 NCEH1 NCOA3 NECAB1 NEDD9 NF2 NFIA NHS NMD3 NME7 NMNAT2 NOCT NOS1AP NOXA1 NQO1 NR4A1 NR6A1 NRAS
OAZ1 OSBPL9 OSTC PACS1 PALLD PAPSS2 PARP14 PATJ PAWR PCDH7 PCDHB16 PCNX2 PCYT1A PGCKA1 PGPEP1 PHAX PHB2 PHF21A PHF21B PIP5K1A PKD1L2 PKM PLD3 PLEKHB2 PLIN3
PLK2 PMP22 PODXL POLG2 POTEF PPL PPM1E PPM1H PPM1K PPP2R2A PRDX1 PRDX2 PRKCSH PRKG1 PRRT3 PRXL2A PSMA7 PTGR1 PTPN13 PTPN4 PTPRK PTPRS RAB11FIP1 RAB29 RAB31
RABAC1 RAD51B RALGAPA2 RASGRP1 RASSF3 RBM47 RBPMS RERE RFX2 RGS17 RHOBTB3 RHOC RHOD RIGI RIMS2 RING1 RIPOR3 RNF223 RNF24 ROBO1 RORA RPL27A RPL7L1 RREB1 RTN3
S100A10 S100A14 S100A6 SAMD12 SAMD4A SCAMP2 SCD SCD5 SCPEP1 SEMA3B SEMA3C SEPTIN9 SERPINE1 SFTPA2 SGCG SHROOM3 SKAP1 SLC25A12 SLC25A25 SLC25A42 SLC2A14 SLC38A1 SLC6A14 SLC7A5 SLC9A1
SLCO3A1 SMAD3 SMARCD3 SMG1 SOX4 SPTBN1 SPTSSB SQSTM1 SRGAP1 SRP14 SRPK2 SS18L1 SSH2 ST3GAL1 ST3GAL5 STARD10 STARD13 STC1 STC2 STK39 STMN3 STOM SUCO SUSD4 SYDE2
SYT12 SYTL2 TACSTD2 TANC2 TBL1X TCF7L2 TEAD1 TEX14 TGFB2 THBS1 THRB TIMP2 TIMP3 TINCR TMEM117 TMEM135 TMEM161A TMEM178B TMEM64 TMSB10 TNFRSF10B TNFRSF11B TNPO2 TNS3 TOM1L2
TPD52 TPD52L1 TPM1 TPM4 TRAFD1 TRERF1 TRIM16 TRIM2 TSC22D2 TSPAN15 TTBK2 TTC28 TUBA1A TUBD1 TXNIP UBE2H UBL3 UBL4A UCP2 UGDH ULK4 USP32 USP48 USP9X UTRN
VASP VAV3 VCL VDR VGF VGLL4 VMP1 VPS9D1 WIPI1 WSB1 XKR6 YWHAG ZBTB20 ZBTB46 ZFHX2 ZFP36L1 ZFP36L2 ZFYVE1 ZKSCAN1 ZMYND8 ZNF133 ZNF217 ZNF710 ZYX

Down-regulated or lower (500):
TGOLN2, ETFA, DENND1B, TMED10, TOP2A, RPS24, UBXN4, PRKDC, GAPDH, XPO1, ATAD2B, NSMCE2, RBM25, ASPM, PRRC2C, LRRC58, PHC3, MCCC2, PSPC1, HNRNPA2B1, BRCA1, SCUBE2, EPHA7, BPTF, YY1,
MALRD1, PPP6R3, RANBP17, JMJD1C, FAM174B, RPS17, EVL, ACBD6, GABPB1, ATP9A, MYCBP2, WDFY3, WWOX, AVL9, LRCH3, CEP350, ZRANB3, TTF2, CBFB, TMTC2, RABGAP1L, EPRS1, HEATR6, TMPRSS4, TASOR2,
PDS5A, COX8A, SET, PREX1, KDM2A, NR2F2, TPT1, TUG1, PABPC1, ECPAS, TMEM245, ANKRD11, NCKAP5, SYTL4, SPIRE1, ATP2A2, GMDS, CST3, CHD7, EPHA6, SIDT1, TRAPPC9, SCAF8, ARFGEF1, SLC39A6,
TRIP12, GCC2, HMGB1, HECTD1, PPP1R12A, SF3B3, TAPBP, CACNG4, GTF2I, TMEM150C, TMBIM6, VRK1, PA2G4, PLCB4, PIEZO1, PRPF6, VCP, MON2, CREBBP, DCDC2, CCDC170, ASH1L, ST8SIA6, RPS21, HERC1,
RPAP2, DLG1, ARTN, CYB561, BCLAF1, CNKSR3, MAVS, BRK1, GNAS, RPLP1, SIPA1L1, RPL8, ZCCHC7, BRI3BP, FBXL17, RASSF8, SON, NUCKS1, RALGAPA1, CTCF, TPR, CSE1L, GABPB2, ANAPC5, TET2,
KNTC1, RPRD2, PBX3, AKAP9, WAPL, MCM4, CHD8, GNPDA1, CCNI, RPL30, EEF1D, AHCYL2, DNPEP, SETX, SYNE2, RC3H1, USP14, RNASE3, FANCI, TAF7, ABR, BAZ2B, PPP2R5C, MED13, ATAD2,
IREB2, FMN1, NCOA2, NDUFS1, CSDE1, RPS29, CDC27, RABEP1, GFPT1, DGKH, ARID4A, AGAP1, PPP4R3B, PPP6R2, PMEPA1, BMP7, PPP2R5E, QSER1, GOLGB1, NIPBL, ADAR, ABHD2, MZT2B, NUP160, RPS3,
SENP6, CAMKMT, USP34, ARIH1, PPDPF, PTPRJ, PKN2, POLE, ZNF652, CELSR1, ELP2, CDT1, BRCA2, PAN3, TOP1, SMARCC2, MCM7, ELOF1, RNGTT, TNPO3, ZBTB35, AK1, INPP4B, DPH6, RNF168,
FREM2, SUPT16H, ERBB3, WAC, GNAQ, MCM6, SULF2, RGS6, VAV2, GNA14, SDK1, UBR5, RPSA, DHDDS, EZH2, KIF20B, CELF1, KMT5B, P4HB, RMND1, HDLBP, PIK3CB, ARHGAP11B, PRC1, MECP2,
ADCY1, ARID1B, HOMER2, CXXC5, LGALS12, APOD, YWHAE, NPAS3, LLGL2, ADNP, ALCAM, NEO1, MTHFD1, CBX5, XPO5, REV3L, ZMYM2, ZNF638, TMEM165, MROH1, NSD1, NDUFAF6, MAN1A2, NIN, BAZ1A,
PDE8A, DYNC2I2, ADARB1, LARP1B, ELAPOR1, RPS12, STX8, TFF1, DSPP, LARP1, MARK3, HS3ST3A1, USP22, SRRM2, SMURF2, MAML3, PPIB, SRSF4, HDGFL3, EIF2AK1, CLTC, SPPL2A, EEF2, XRCC5, ANO10,
PCNX1, MAP4K3, MRPL13, TOP6BL, PHIP, TRPS1, RPL34, ZFR, MIDEAS, PCSK6, OGA, EHBP1, TUBA1B, NPNT, CHD6, GFRA1, SMARCC1, GDE1, SMIM14, MYBL1, BRIP1, TRIM33, FOXA1, ZC3H13, BSG,
LDLRAD4, ATXN7, LRP1B, WASHC5, IQGAP1, FAM13B, PKP4, RNF103-CHMP3, MAPK8, NRP1, SKA2, RNF216, DDRGK1, BMPR2, NRCAM, RUFY2, SFI1, ATXN7L1, HDGF, NCOA6, MICU2, ZMYND11, RPL12, GPHN, FLNB,
PITPNC1, TRIO, BRD4, PLCB1, RPL37, TMED8, ARFGEF3, MEF2A, CLSTN2, ATRX, XBP1, TTC3, GATA3, MAZ, PPP3CA, TBC1D5, STRN3, GOLGA4, VKORC1L1, FGF12, ANKRD28, FNBP4, UBE2G1, APPBP2, KEAP1,
BTBD7, SLC24A3, RPL35, IQANK1, NEMF, R3HDM1, UBE4B, STK24, SPIDR, STRBP, RAP1GDS1, RAB6A, IMMP2L, ADAMTS19, LOC112694756, ELF2, RPL14, HNRNPC, EIF2AK2, GTF3C2, RAB11FIP3, H2AZ2, CCND1, KMT2A, RBM39,
PFKL, LARGE1, CCT7, BAZ1B, DTNB, LRIF1, RPL15, NAA25, MLPH, PHPT1, ENOSF1, RNF115, RPS11, MIS18BP1, SETD2, PTPRG, TJP1, DDX5, TCF25, TAF3, AGO2, RPS6KB1, R3HDM2, SLTM, NSD2,
DIDO1, MARCHF6, CAMSAP2, TRIM24, TTC17, COMMD10, CPSF2, MYO5C, TRA2A, VPS72, PPP1R13B, CDK13, TENM3, PDS5B, PUM2, NRIP1, ZC3H14, EMP2, SEC31A, MAU2, DOCK1, IFI6, HSP90AA1, GLG1, TRPM7,
CLASP2, TAOK3, CUX1, ANKS1B, DHCR7, RCOR1, MKI67, ARSD, DNAJC5, NCOR1, TRIM37, TBC1D9B, USP37, CANX, APP, DEK, RNF130, RPS9, DDHD1, HSPA9, SFXN2, ANKRD17, CENPP, TUBB, BICDL1,
SH3BP5, PPM1D, SLC44A1, TNRC18, ALG8, PBRM1, PCNT, LMNB1, KAT6B, BIRC6, DDX6, RASAL2, SDC4, ROCK1, FAF1, LRIG1, CBX3, ESR1, RABL6, CDK5RAP2, NFATC2IP, PTPRA, CCSER1, NHSL1, RB1,
SBNO1, RPL7A, NEK7, FAF2, ANP32B, GPATCH2, HERC2, RPL32, ARFGEF2, THSD4, POM121C, CALR, JARID2, SYCP2, AGO3, BLM, PIK3C2A, ZNRF3, MACROD2, TTLL10, PLXDC2, RBM15, TMPO, KPNB1, TAOK1
